Organism: Homo sapiens
Source: Harmonizome dataset NIBR DRUG-seq U2OS MoA Box Gene Expression Profiles
Set type: drug perturbation
Association: gene-drug perturbation associations by differential expression of gene following drug perturbation
Measurement: gene expression by RNA-seq

Increased expression (36):
TIMM8B, RPL34, NUDC, RPL28, RPL35A, RPS5, MYL6, RPS28, RPS9, STOML2, TAF4B, SRP14, LSM7, LGALS1, APRT, RPLP1, SNRPB, RPL18A, TPM2, GADD45GIP1, CDC20, NDUFA3, SNRPD2, VAPA, MYL2,
UBB, EIF5AL1, POLR2F, PHPT1, RPL37A, C19orf33, TIMM17B, RPL35, NME1-NME2, BLVRB, RPL38

Decreased expression (15):
BICD1, GATC, SMOX, NEDD4, PRC1, PGM1, SACK1D, PXDC1, ANKRD10, RECQL5, CD2AP, SLC8B1, FBXO44, MRRF, RPRD1B

Gene list: AC-31-PL89_0.01uM
Dose=0.01uM, Mycophenolic Acid, IMPDH inhibitor;Inosine 5'-Monophosphate Dehydrogenase (IMPDH) Inhibitors;antiviral;Immunosuppressant targeting IMPDH1, IMPDH2 (Novartis, 446541)
Link: https://pubchem.ncbi.nlm.nih.gov/compound/446541
